Gene set: LJP006 MDAMB231 3H-alvocidib-3.33
Species: Homo sapiens
Database: Enrichr library LINCS L1000 Chem Pert
Set type: genes differentially expressed after treatment with a drug or compound
Resource: https://clue.io/

Up-regulated or higher (30):
- C1orf115 (chromosome 1 open reading frame 115)
- ALCAM (activated leukocyte cell adhesion molecule)
- ALDH5A1 (aldehyde dehydrogenase 5 family member A1)
- IGFBP5 (insulin like growth factor binding protein 5)
- PIR (pirin)
- LTBP3 (latent transforming growth factor beta binding protein 3)
- IDH2 (isocitrate dehydrogenase (NADP(+)) 2)
- MAP1A (microtubule associated protein 1A)
- CDC42BPA (CDC42 binding protein kinase alpha)
- ABCC3 (ATP binding cassette subfamily C member 3)
- PEX11A (peroxisomal biogenesis factor 11 alpha)
- TMEM106C (transmembrane protein 106C)
- CDKN2A (cyclin dependent kinase inhibitor 2A)
- CXCL12 (C-X-C motif chemokine ligand 12)
- MAGEA6 (MAGE family member A6)
- APOBEC3B (apolipoprotein B mRNA editing enzyme catalytic subunit 3B)
- UCP2 (uncoupling protein 2)
- SEL1L3 (SEL1L family member 3)
- MAGEA3 (MAGE family member A3)
- SELENOP (selenoprotein P)
- H1-2 (H1.2 linker histone, cluster member)
- EIF5A (eukaryotic translation initiation factor 5A)
- VWA5A (von Willebrand factor A domain containing 5A)
- SLC4A4 (solute carrier family 4 member 4)
- SLC27A2 (solute carrier family 27 member 2)
- PFKM (phosphofructokinase, muscle)
- TNNT1 (troponin T1, slow skeletal type)
- PAPSS1 (3'-phosphoadenosine 5'-phosphosulfate synthase 1)
- HACD2 (3-hydroxyacyl-CoA dehydratase 2)
- KDELR3 (KDEL endoplasmic reticulum protein retention receptor 3)

Down-regulated or lower (114):
BTG1, DUSP6, NFKBIA, SCGB2A2, CDKN1B, ZNF430, NR4A2, PHLDA1, ADM, RND3, SERPINB2, HMGB2, KLF4, ARL4C, NOTCH2NLA, YTHDF1, KDM3A, ZNF107, LIPG, PLK2, IRS2, EPHA2, ZFP36L1, CCNF, ANOS1,
IER5, NKX3-1, IER3, RPL36, ID1, EGR2, GADD45B, FOXC1, SLC5A3, TIPARP, AHR, MAP7, BMP2, CCN2, MCL1, MAFB, MAT2A, LTF, ZFP36L2, TACSTD2, FOSL1, ADO, EIF5, NRIP1, CDC25A,
SLC30A1, CDCA4, TBX2, SDC4, BMP4, FZD7, GALNT6, SGK1, DNMBP, TGIF1, RBM15, DLX2, WEE1, F3, MAFF, SERTAD2, HMGCS1, ARID4B, BTG2, KRT14, ETS2, NRBF2, CDC42EP3, SATB2, GAL,
SIK1, JUNB, CXCL8, SNAI2, NET1, GATA6, RYBP, HES1, PTGER4, JMJD1C, SPRY2, CXCL14, DUSP4, IER2, CD24, JUN, DDIT4, TOB1, SESN1, TNFAIP3, GADD45A, CXCL1, TBP, ZNF12, CITED2,
MYC, SMAD7, DNAJB1, KLHL21, SOX9, KBTBD2, GEM, CCN1, BHLHE40, HBEGF, FEZ1, KCNE4, KLF10, PTHLH
